# AC-29-ZR23_10uM

Organism: Homo sapiens
Source: Harmonizome dataset NIBR DRUG-seq U2OS MoA Box Gene Expression Profiles
Set type: drug perturbation
Association: gene-drug perturbation associations by differential expression of gene following drug perturbation
Measurement: gene expression by RNA-seq

Dose=10uM, Nicotine, Nicotinic alpha7 Partial Agonists targeting CHRNA3, CHRNB4 (Novartis, 89594)

Increased expression (12):
FKBP1A, MT2A, TGM2, RPL37, RNF145, ITGB5, ANAPC11, MYL2, FOSL1, SSR3, CCN2, HMGA1

Decreased expression (22):
FDFT1, ACTG1, SCD, PDLIM1, GADD45B, FADS2, ERG28, MSMO1, TMEM37, DHCR7, CLPTM1L, AP1M2, S100A10, TPM1, KRT80, SH3D19, CLU, INSIG1, PMEPA1, HSPB1, FOXS1, EDN2

Link: https://pubchem.ncbi.nlm.nih.gov/compound/89594
